pioglitazone rattus norvegicus gpl1355 3 months gds4019 chdir
Rattus norvegicus, Enrichr library Drug Perturbations from GEO 2014

Study: GDS4019
Set type: genes differentially expressed after treatment with a drug or compound
Resource: http://www.ncbi.nlm.nih.gov/geo/

Up-regulated or higher (49):
AI011713 BF521753 AW522833 Selenop Fry Tmcc2 Ptgds Hnrnpab Ptprs Ptpn11 Plekhb2 Chst1 BI289462 BF285731 Atp6v1b2 Ppp3r1 Syp BE116020 Camk2b Trim2 Dlgap1 Ryr2 Pls3 Calm2 AW531275
Rbm39 Nefl Got2 BF401593 Cops6 Dpysl2 Ppp3ca Mrfap1 Rpl37 Klhl2 Actr2 AW526373 Bcat1 Atp2b3 Htra1 Scn3b AI137869 Dusp3 Rhob Gabrb1 Nbea mt-Co1 Tspan3 Cracdl

Down-regulated or lower (116):
1392013_AT AA943740 AA963228 AA997406 Adgrg1 AI145951 AI171529 AI176231 AI232337 AI236027 AI412423 AI555855 AI600042 AI710284 Ank2 Ap2b1 Apoe Aqp4 Asrgl1 Atp5mc3 AW435415 BE104323 BF397229 BF399576 BG372386
BI274615 BI281086 BM385941 C1qbp Calm1 Cdh22 Clu Cnrip1 Coa5 Ctnnb1 Dmtn Dnajb5 Dynll2 Eef2 Eif4a2 Fabp7 Fam120c Fam171b Fip1l1 Flot1 Foxg1 Fus Gas7 Gnas Gprasp1
Hbb-b1 Hivep2 Hmgcs1 Hnrnpu Hsd17b12 Hspa12a Hspa8 Jazf1 Kcnab1 Khdrbs3 Kpna1 Larp1 Lix1 Lmo4 Rps2-ps42 Lyrm1 Map1b Mapt Arxes1 Mrps33 mt-Nd2 Myef2 Nckap1 Ndrg2 Ndufb4
Nedd8 Neurod6 Pcbd2 Pdia3 Pgk1 Plcxd3 Podn Ppfia3 Ppia Prkcb Ptbp2 Ptn Rab2a Rbfox3 Bola2 Rnase4 Rpl17 Rpl26 Rpl27a Rpl30 Rpl32-ps3 Rpl5 Rpl6 Rps19 Rps29
Rps8 S100b S1pr1 Sgk1 Snap25 Sparcl1 Sub1 Tma7 Trio Ttr Tubb2b Uba52 Ube2o Ube3a Uqcr11 Uqcrc2
